Tirofiban
Homo sapiens, Harmonizome dataset DeepCoverMOA Drug Mechanisms of Action

Link: https://pubchem.ncbi.nlm.nih.gov/compound/60947
Set type: drug perturbation
Association: gene-small molecule associations by differential expression of gene following small molecule perturbation
Measurement: protein expression by mass spectrometry

High expression (100):
IFT57, NFKBIE, EYS, IP6K2, MVB12B, SHB, SH2B1, LEPROTL1, MRPL33, PHLDB3, TAF1D, EEF2KMT, BACH1, DMD, AAGAB, MITD1, HYLS1, METTL9, GPC4, NEURL4, TCTN2, HERPUD1, PIK3C2B, FLCN, SERINC1,
SOCS2, USP48, DNASE1L1, YJU2B, HBA1, PDE4B, ABITRAM, KIAA1586, CD99, HOXA10, UBL5, WDR54, SERINC5, EWSR1, AMPD1, SLC38A12, PAQR4, ALKBH5, CEP112, FCHSD2, KSR1, SARDH, GTF2IRD1, POLR2L, SREBF2,
CCNE2, SUCO, DNAH6, PARD6G, RRAGB, FBXO31, FCF1, RFTN1, MAN2C1, KIFC3, METTL18, INO80B, FOSL1, NDUFS8, AMZ2, PRXL2C, PTP4A2, GATC, KCTD21, OTUD5, CLCN2, FCSK, ENTPD7, GPBP1L1, PPP1R37,
PLXNA3, MLLT10, NUSAP1, GFOD2, RASSF8, ZNF16, MICB, CD58, CEP57, TNFAIP1, EIF2B4, KANK1, ARL8A, HLCS, SPC24, FBXO17, PPP1R2B, DMWD, RNF14, DNM1L, CETN1, GINS2, ITPKA, FOXC1, AMD1

Low expression (100):
USP27X, ZFPM1, RAP1B, BBS1, ABHD4, CLCN3, PRPF40B, SIN3B, PIP, LAGE3, SLC39A11, PPP2R3A, MARCHF7, SS18L1, TINAGL1, CDC42EP3, SLC25A36, RNF149, AZGP1, RAD51B, UBTD1, ARHGAP44, KDM4D, ZNF280D, CEP128,
ARHGAP23, SPOP, RBKS, AGFG2, BSPRY, POLR3K, KMT2B, ATXN7, IRF5, MAPK14, HRH1, SLC2A13, EVI5, DALRD3, MAD2L1BP, MREG, PVR, ZNF814, TRPM1, TPM2, NPDC1, SLC39A3, ITPKC, ACTBL2, SAYSD1,
TBC1D7, VEZF1, BCO2, C1GALT1, SLF2, BAHCC1, RBPJL, PSMB9, LSM10, CFAP410, TRIM44, MLF1, MICAL2, CUL9, ZNF639, UIMC1, SLC9D1, TTLL4, GATD1, MRFAP1, RAB17, TXN2, ALG14, GET1, PCGF3,
PEX13, SLC25A29, PLCH1, PIEZO1, ZNF184, EXT1, TDRKH, MDM4, GPATCH2L, RNFT2, VIM, RNASET2, LMTK2, SCRN3, RELB, YOD1, FKBP1A, CIRSR, FUNDC2, AMOT, WDR47, SLC22A5, NFKBIA, CCDC88C, ABAT
